Organism: Homo sapiens
Source: Enrichr library L1000 Kinase and GPCR Perturbations
Set type: genes differentially expressed after knockdown, knockout, mutation or overexpression of the named gene
Resource: https://clue.io/

Up-regulated or higher (300):
A4GNT, ACKR3, ADAM18, ADGRV1, ADRA1A, AGO3, AGO4, AGRP, AKIP1, AKIRIN2-AS1, AMBRA1, ARHGAP26, ASIC3, ATP4B, B3GALT1, BAGE, BAIAP3, BTN2A2, C9ORF38, CAMK1G, CARD9, CBFA2T3, CBLIF, CBX6, CCDC30,
CCDC9, CCL13, CD1C, CD69, CD80, CDC40, CDC42SE1, CDK2, CDK7, CELF2, CEP164, CEP97, CFAP43, CFAP45, CHAT, CHMP5, CHRM3, CHRNE, CLCA3P, CLEC1A, CLN8, COA7, COX10, CRADD, CREM,
CRHR1, CXXC1, CYP2B6, CYRIB, DAB1, DAXX, DCSTAMP, DDIT4, DEFB4A, DENND1C, DENND6B, DHX15, DIDO1, DKKL1, DLG5, DLL3, DMWD, DNAJC2, DPM1, DPP6, DRICH1, EFR3B, EIF2S3, EIF5, ELP3,
ERAP2, EYA4, FAABTP, FBXW10B, FCGR2C, FKBPL, FLJ20712, FSTL4, GABPA, GAD2, GALT, GAN, GATB, GFOD1, GNB1, GPR12, GPRC5B, GRAMD1B, GRM2, GUCA1A, GYG2, H2AP, H4C4, HAND1, HECW1,
HLA-F, HNRNPA1, HNRNPD, HOMER1, HPS6, IDH3G, IFI44L, IFIT1, IFNA16, IFT56, IL18BP, IL1A, IL1B, IMMT, INE1, INPPL1, IRS4, ISG15, KANK3, KCNE2, KCNQ1, KDM8, KLRF1, KNL1, KPNA5,
KRT16, KRT19P2, KRT33B, KRT37, KRT81, KXD1, LAD1, LARP6, LAS1L, LCOR, LOC100287387, LOC100505960, LOC257152, LPAL2, LTC4S, LYPLA2, MACF1, MAGOH2P, MAK, MAML3, MAP3K8, MAPK1, MBP, MED18, MED22,
MEPE, MFSD11, MGC2752, MINK1, MKLN1, MORC2, MPI, MREG, MRPL24, MS4A2, MSL3, MSX2, MTRF1L, MVP, MYEF2, MYO7A, NAA50, NABP1, NAT8, NCBP1, NCDN, NEMF, NOL8, NPHP4, NR4A3,
NUBPL, NUDCD3, NUDT13, NUP42, NXPE3, OAS2, OBP2A, OLFML3, OPN1SW, OR1G1, OR2B6, ORC5, PA2G4, PARG, PCDHGA1, PCK2, PDCD11, PDE12, PDE6A, PDE6H, PDHA1, PDHX, PIAS2, PKD2L1, PLSCR1,
POLR3G, PPP4R3A, PRAME, PRAMEF11, PRDM1, PRKAB2, PRMT7, PROZ, PRPF31, PSG11, PTGES2, PTRH2, REST, REXO4, RFX5, RGL2, RGS12, RHOBTB2, RHPN1-AS1, RIMS1, RNF125, RPAIN, RPAP2, RPGR, RPS14,
RPS19, RRP8, RSAD2, RTP4, RYR2, SCARB1, SCO2, SFI1, SIRT6, SLAMF1, SLC25A44, SLC2A9, SLC4A10, SLC7A5, SLCO5A1, SLIT3, SMURF1, SNHG3, SPART, SPTAN1, SRF, SRSF8, SSX3, ST8SIA1, ST8SIA5,
STK4, SYNGR1, TAAR5, TAP2, TBX5, TEDC2, TEX13B, TFPT, TIMM22, TMEM209, TMEM268, TNFSF11, TNNT2, TPSAB1, TREX1, TSC2, TSSC4, TTI1, TTPAL, TUB, UBA7, UBFD1, URI1, VCPIP1, VEZT,
WIZ, WNT2B, WTAP, YRDC, YTHDF3, ZBBX, ZBTB33, ZC2HC1A, ZCWPW1, ZFP36, ZNF154, ZNF208, ZNF224, ZNF273, ZNF274, ZNF287, ZNF331, ZNF337, ZNF480, ZNF549, ZNF550, ZNF692, ZNF696, ZNF79, ZP2

Down-regulated or lower (300):
ABCA1, ABCC8, ACADS, ACHE, ACTL6B, ADGRB3, AFF2, AKAP1, AMBP, AMFR, ANAPC1, ANXA2, ARFRP1, ARHGEF6, ARHGEF9, ASMT, ATP2A3, ATP6V0A2, ATP6V1C1, ATP6V1D, ATP6V1G2, AURKC, BRAF, BTN2A3P, C22orf31,
CACNA1E, CACNA1G, CACNA2D1, CACNG5, CADM3, CADPS, CCDC170, CCDC181, CCDC40, CCL24, CDC25C, CDH20, CDK4, CDK5R1, CDK5R2, CDKL1, CEBPE, CEBPZ, CLASP2, CLPS, CNGB1, CNOT4, COL8A1, COQ4, COQ7,
CPNE6, CRBN, CREBBP, CRYBA1, CRYBB3, CSK, CTAGE1, CTDSPL, CTIF, CYP2A7P1, DDX19A, DGCR6L, DGKE, DHRS12, DIO1, DNAH9, DNASE1, DOCK4, DPEP1, DPEP3, DR1, EEF1AKMT2, ELAC1, EPN1, EPOR,
ERCC8, ESD, ETV6, EXOG, F9, FICD, FKBP1B, FN3K, FOXC2, FOXE3, FUT5, GIP, GLP1R, GNAS, GNPTAB, GNRHR, GP2, GPATCH8, GPR37L1, GRIN2D, GSN-AS1, GTF2A2, GTF3C2, H1-1, H2AC16,
H2AC18, H2BC13, HADHB, HDGFL3, HECTD4, HIF3A, HJURP, HMGCR, HOXD13, HTR1A, HTR1D, HTR3B, ICMT, IL11RA, INS, ITGAE, KCNA2, KCNH1, KCNH6, KCNJ5, KCNQ4, KIAA1614, KIAA1661, KIF17, KSR1,
LILRB3, LMAN1L, LMX1B, LOC100287590, LOC400084, LOC440434, LRIT1, LRRC19, LRRC75B, LSG1, LYRM9, MAFK, MAGEB3, MAP3K9, MAPK8IP1, MAPK8IP3, MARCHF2, MAVS, MED16, MICOS10P1, MINAR1, MKRN7P, MMP25, MOCS3, MON2,
MORF4L1, MPP3, MROH9, MSH6, MTCL2, MYH13, NAGK, NAGLU, NANOG, NCOA3, NEUROG3, NF1, NFKBIA, NGB, NKX2-8, NMT2, NMUR1, NPAT, NRL, NUDT7, NUP160, NUP62CL, NYX, OLIG2, OPRL1,
OR1F2P, OR3A2, P4HTM, PADI4, PAK2, PALB2, PARVB, PBOV1, PCDHA10, PCDHA3, PCDHA5, PCDHGB5, PCDHGB6, PDE1C, PDE4A, PDIA2, PDX1, PDXDC1, PDYN, PEX16, PHAF1, PHF7, PHKA2, PIAS4, PLEKHA1,
PLEKHB2, PMP22, PNPLA3, POLD4, POLR2A, POMT1, PON1, POU3F4, POU4F3, PPFIA2, PPP2R2B, PRSS1, PSMB6, PTENP1, PTGDR, PTPN21, PYY2, QTGAL, RAB9BP1, RASSF7, RB1, RBBP9, RBMXL2, RETN, RFX3,
RGS11, RHO, RIPOR1, RND2, RPS3A, RPS6KA3, RUNX2, RWDD2A, S1PR2, SAR1B, SCG2, SEC14L4, SEMA3F, SEMA6B, SETD4, SIRPB1, SIX6, SLC10A1, SLC25A30, SLC26A1, SLC33A1, SLC35C1, SLC37A4, SLC5A6, SLC67A2,
SLC6A2, SMAD9, SMPD1, SNAP25, SNAP91, SNRPN, SNX27, SOX30, SPATA31C2, SPR, SQSTM1, SSTR5, ST3GAL2, STAM2, STK38, STMN2, STOM, TBC1D1, TCF3, TEX13A, THNSL2, TMEM127, TMEM214, TRAPPC9, TRIM33,
TRIM45, TRIM48, TRPC1, TRPM8, TRPV1, TTC38, TYRO3, VDAC1, VENTXP1, VPS11, VPS33B, VPS9D1, WASHC4, WDCP, XCR1, YIPF1, ZBTB7B, ZER1, ZFPL1, ZFR2, ZMYM2, ZNF221, ZNF286A, ZPR1P1, ZSCAN32

Set: MKNK1 knockdown 96h MCF7
